genistein-2695
Homo sapiens, Harmonizome dataset CMAP Signatures of Differentially Expressed Genes for Small Molecules

Set type: small molecule perturbation
Association: gene-small molecule associations by differential expression of gene following small molecule perturbation
Measurement: gene expression by microarray

Increased expression (98):
- ABCA1 (ATP binding cassette subfamily A member 1)
- ABTB2 (ankyrin repeat and BTB domain containing 2)
- ADIRF (adipogenesis regulatory factor)
- ALOX5 (arachidonate 5-lipoxygenase)
- AXL (AXL receptor tyrosine kinase)
- AZGP1 (alpha-2-glycoprotein 1, zinc-binding)
- BMERB1 (bMERB domain containing 1)
- CALD1 (caldesmon 1)
- CCDC40 (coiled-coil domain 40 molecular ruler complex subunit)
- CCL20 (C-C motif chemokine ligand 20)
- CDH10 (cadherin 10)
- CDO1 (cysteine dioxygenase type 1)
- COL9A3 (collagen type IX alpha 3 chain)
- CR1 (complement C3b/C4b receptor 1 (Knops blood group))
- CREM (cAMP responsive element modulator)
- CYP4F8 (cytochrome P450 family 4 subfamily F member 8)
- DOCK4 (dedicator of cytokinesis 4)
- DUSP4 (dual specificity phosphatase 4)
- DYNC2LI1 (dynein cytoplasmic 2 light intermediate chain 1)
- EDN3 (endothelin 3)
- EGR1 (early growth response 1)
- EVI5 (ecotropic viral integration site 5)
- FAM149B1 (family with sequence similarity 149 member B1)
- FAM182A (family with sequence similarity 182 member A)
- FLOT1 (flotillin 1)
- FOXO4 (forkhead box O4)
- FTH1 (ferritin heavy chain 1)
- FUT6 (fucosyltransferase 6)
- GEM (GTP binding protein overexpressed in skeletal muscle)
- GPC3 (glypican 3)
- GRIA3 (glutamate ionotropic receptor AMPA type subunit 3)
- GRM1 (glutamate metabotropic receptor 1)
- HOXD10 (homeobox D10)
- HPCA (hippocalcin)
- HRH1 (histamine receptor H1)
- HSPA2 (heat shock protein family A (Hsp70) member 2)
- HSPB3 (heat shock protein family B (small) member 3)
- IFT54 (intraflagellar transport 54)
- ISG20 (interferon stimulated exonuclease gene 20)
- JPH3 (junctophilin 3)
- KCND3 (potassium voltage-gated channel subfamily D member 3)
- KCNK12 (potassium two pore domain channel subfamily K member 12)
- KIF1C (kinesin family member 1C)
- KYNU (kynureninase)
- LOC257152
- LTBP2 (latent transforming growth factor beta binding protein 2)
- LYVE1 (lymphatic vessel endothelial hyaluronan receptor 1)
- MARCKS (myristoylated alanine rich protein kinase C substrate)
- MBNL2 (muscleblind like splicing regulator 2)
- MCTP2 (multiple C2 and transmembrane domain containing 2)
- MDM2 (MDM2 proto-oncogene)
- MOBP (myelin associated oligodendrocyte basic protein)
- MUC3B (mucin 3B, cell surface associated)
- N4BP2L2 (NEDD4 binding protein 2 like 2)
- NAB1 (NGFI-A binding protein 1)
- NEUROG2 (neurogenin 2)
- NFKBIB (NFKB inhibitor beta)
- NOTCH4 (notch receptor 4)
- NR4A2 (nuclear receptor subfamily 4 group A member 2)
- NRG1 (neuregulin 1)
- NTN1 (netrin 1)
- PADI4 (peptidyl arginine deiminase 4)
- PAX8 (paired box 8)
- PDE4DIP (phosphodiesterase 4D interacting protein)
- PDGFRA (platelet derived growth factor receptor alpha)
- PDLIM3 (PDZ and LIM domain 3)
- PHLDA1 (pleckstrin homology like domain family A member 1)
- PLPP3 (phospholipid phosphatase 3)
- PLSCR1 (phospholipid scramblase 1)
- PLVAP (plasmalemma vesicle associated protein)
- PPARD (peroxisome proliferator activated receptor delta)
- PPIA (peptidylprolyl isomerase A)
- PPP1R16B (protein phosphatase 1 regulatory subunit 16B)
- PPP2R5B (protein phosphatase 2 regulatory subunit B'beta)
- PRKCQ (protein kinase C theta)
- PRO2964
- RASSF8 (Ras association domain family member 8)
- RBPMS (RNA binding protein, mRNA processing factor)
- RPS6KA6 (ribosomal protein S6 kinase A6)
- SAT1 (spermidine/spermine N1-acetyltransferase 1)
- SERPINH1 (serpin family H member 1)
- SIPA1L1 (signal induced proliferation associated 1 like 1)
- SLC16A4 (solute carrier family 16 member 4)
- SLC7A8 (solute carrier family 7 member 8)
- STAG3L4 (STAG3 cohesin complex component like 4 (pseudogene))
- STX11 (syntaxin 11)
- SUGCT (succinyl-CoA:glutarate-CoA transferase)
- SULT1C2 (sulfotransferase family 1C member 2)
- TAPT1 (transmembrane anterior posterior transformation 1)
- TCAF1 (TRPM8 channel associated factor 1)
- THBS1 (thrombospondin 1)
- TNFAIP6 (TNF alpha induced protein 6)
- TNFRSF11B (TNF receptor superfamily member 11b)
- TRPS1 (transcriptional repressor GATA binding 1)
- TUBB2A (tubulin beta 2A class IIa)
- ZER1 (zyg-11 related cell cycle regulator)
- ZNF385D (zinc finger protein 385D)
- ZNF415 (zinc finger protein 415)

Decreased expression (100):
ADAM23, ADAMTS1, AMT, ANKRD55, ANKRD7, ARHGEF38, ASGR2, AXIN1, BBC3, BCAS3, C19orf73, CBLIF, CCL2, CD160, CDK3, CHRNA9, CHST12, CLCF1, CLGN, CYP27B1, DBH, DDN, DDX54, DEPDC5, ENO3,
FCGR1A, FLT3, FMOD, FOXN2, FSTL3, GABARAPL3, GNG4, GPC1, GSTT1, H1-4, H2AC14, H2AC17, HDAC9, HOPX, HYAL3, IFNA14, INHBE, IRF8, KCNA5, KDM8, KRT8P12, LRP5, LSM14B, MAP3K8, MATK,
MED22, MED9, MEST, MMP9, MNX1, MRPL28, MTARC1, MXD3, NCS1, NFE2L3, NFKBIL1, OCLN, OVGP1, PARP16, PCBP4, PCOLCE2, PLA2G15, PRDM12, PRICKLE3, PRKACG, PYGB, RHOH, RIN1, RNF25, RPL23AP7,
RRP9, S100A12, SALL2, SEMA3G, SLC16A6, SLC22A1, SLC22A14, SLC22A5, SLC5A2, SLITRK5, SLPI, STC2, STEAP4, TAGLN, TEC, TFAP4, TMEM212, USP5, VEZT, WNT10B, ZNF276, ZNF350, ZNF692, ZNF696, ZNHIT2
